SIRT1 KD human GSE30486 sample 2352
Homo sapiens, Enrichr library Gene Perturbations from GEO

Study: GSE30486
Set type: genes differentially expressed after knockdown, knockout, mutation or overexpression of the named gene
Resource: http://www.ncbi.nlm.nih.gov/geo/

Up-regulated or higher (214):
ABCA3, ACTA2, ADAMTS19, ADGRL2, ADO, AHCYL1, AIDA, ALDH6A1, AMELY, ANKRD1, ANO6, ANXA3, API5, APLP2, ARID5B, ATP13A2, BAG2, BCYRN1, BLOC1S1, BNIP2, C15orf40, C1orf53, C5, C6orf52, CA2,
CCL20, CCNB1, CCND2, CCNO, CCT5, CDC7, CDH3, CDK6, CDKN1B, CEMIP, CENPW, CHCHD1, CHD7, CHURC1, COL3A1, CPOX, CPS1, CRELD2, CRYBG1, CTDSPL, CTHRC1, CTSZ, CXCL1, CYBRD1, CYP4X1,
CYRIB, DCDC2, DEF8, DIRAS2, DLAT, DNAJC10, DYNC2I1, ECT2, EGR2, EIF2S3, EIF4G3, ENOSF1, EPHA4, ESRRA, FABP7, FAM199X, FAM241B, FAM24B, FEZ2, FKBP11, FKBP5, FRS3, FYCO1, GABARAPL1, GADD45GIP1,
GAL, GATC, GOLGA6L6, GOT2, GPX8, GYG1, HACD4, HELZ, HLA-DRB3, HMGB2, HNRNPA1P10, HNRNPU, HS3ST1, ITGA9, KAT2A, KCNJ8, KHSRP, KIF20A, KLHDC3, KLHDC4, KLHL42, LAPTM4A, LAPTM4B, LCP1, LDHB,
LHFPL2, LIN28A, LMAN2L, LMBR1, LOC644936, LPP, LRPPRC, LYPD1, LYPD6, MCTS1, MET, MICU1, MIR1228, MIR200A, MOAP1, MRPL16, MRPL24, MRPL28, MRPS35, MT1A, MT1G, MT4, MTHFD2, MYO10, MYO1D,
MYOM2, NASP, NBEAL2, NCAPD3, NCOA3, NDUFAB1, NEFH, NFKB1, NKAPD1, NOB1, ODAM, OLFML1, PCYOX1L, PDGFRA, PFKM, PGAP2, PI3, PIGQ, PIMREG, PLSCR4, POLB, PPA2, PPP1R14B, PPP3R1, PRDX6,
PRMT1, PRPF31, PRPS1, PRSS23, PTMA, PTPRK, RABL6, RAPGEF2, RBM28, RBM45, RBMS1, RDH11, RIDA, RIPOR1, RNASEH2B, RPL21P28, RPL22, RPS20, SEMA4C, SEMA4D, SFXN4, SLC19A3, SLC25A11, SLC29A2, SLC39A10,
SLC6A6, SMCR5, SNORA70, SNX19, SOCS2, SOX2, SUMF1, TAF15, TAGLN, TENM3, TK1, TMEM245, TMEM33, TPK1, TRAP1, TRIM44, TSLIG3A, TSNAX, TUBA3D, TUFM, TULP3, UBD, UBE2D4, UBLCP1, UGP2,
UNC5A, UROS, VCAN, VIM, WDR70, WDR82, XPO6, YAP1, ZBTB44, ZMAT3, ZMYND19, ZNF444, ZNF577, ZNF738

Down-regulated or lower (386):
TSPAN9, BTG3, SLC2A5, ANKMY2, CIDEC, RNF183, RBP2, MEGF6, TRMT6, JOSD2, ARPP19, CEACAM6, H19, SLC51B, SNORD3D, DUSP7, DCP2, PNCK, GDPD5, GSN, SAT2, CAPN1, HES4, ZNF488, TENT5A,
MTMR9, NRN1, NPPB, NPAS1, TRIM26, MUC13, ITGA5, MX1, SELENOP, LGALS1, AGXT, TRAK1, RRAGD, NUBP1, CNOT11, ACSS1, SCARB1, KRT10, FSTL3, ASB9, DSG2, IGFBP6, CYP2S1, DDIT3, WDFY1,
ALDOC, SLC39A2, GOLGA5, THAP12, GPR160, AQP10, PLEKHA4, TRNP1, TNFSF10, RNU4ATAC, PLSCR1, IGFBP2, HK2, PRR15L, SNORD89, DUSP1, EFR3A, SLCO2B1, BUD31, HPN, ITIH2, ST6GALNAC6, CEACAM1, CIDEB, WAC,
ENO2, SNORA28, KIF22, S100A6, CLDN7, CTDSP2, VAMP8, BGN, SCOC, CIAO1, JPT1, DDIT4L, PLA2G12B, MINDY4, CFAP20, AZIN1, GCM1, TMEM41A, CMPK1, POLE3, UPRT, RDX, ALB, LASP1, FNTA,
ALOX5AP, P4HA2, GUCY2C, AXL, EIF1, IFI27, CDC42EP5, PHACTR1, DHDH, SDC4, OTUD3, PLOD2, TRIB1, HAVCR1P1, LGALS2, SEPHS2, GSTA1, GNRH2, IFIT2, TM4SF1, ABHD5, ITGB2, OGFR, FLNB, NBL1,
PTGES3, FLNC, EPSTI1, ELMOD2, HTATIP2, LIMCH1, SLN, IFIT1, SLC16A3, MLLT11, KAT14, PARP9, TRAM1, RIOK3, PTGES, ZNF165, TMEM145, GRIN3B, PTRH2, LINC01451, TXNIP, HLA-G, DCAF8, NFE2, C1GALT1,
SERPINC1, ARPC3, LEAP2, MAL2, GCNT3, EZR, TNFRSF1B, SFXN5, APOBEC3B, GDF15, NDRG1, PMEL, SNHG1, CGGBP1, NKRF, HIKESHI, RASL11B, TAC3, NES, DNAJB9, UBAP2L, TMBIM1, SPTSSA, KLF6, RNU1-1,
ERO1A, FBXO28, KLF4, DYNC1I2, EMP1, FGFBP1, MEPCE, STAT1, ZNF83, TELO2, ALPG, SNX12, PPP1R21, P4HA1, OCEL1, TACSTD2, CDKN1A, AKTIP, TP53INP2, MS4A10, KRT17, NOP53, SCARNA14, TM4SF5, IFI6,
WFS1, IGFBP3, CSF1R, PRSS8, GSTA2, EEF1A2, PRPH, IK, CEBPA, LYPD3, ABCC3, USP3, RB1CC1, APOA4, DNAJA2, TMEM158, BST2, KCTD11, CDR2L, APOC3, RHOB, GPX3, TRIB3, HELZ2, IFI35,
HSD17B14, LEPROTL1, TRIM25, CASTOR1, SCARNA23, HABP2, ORM1, SLC51A, RNF185, COL5A1, KCTD20, ANKRD37, LAYN, PRPSAP2, SLC3A1, JUND, SERPINE2, HILPDA, LIPG, LGALS3BP, PPWD1, RAB11FIP3, BHLHE40, SIGMAR1, CANX,
KIFBP, ZNF558, ACSL5, JUN, PPP1R15A, AGPAT2, DYRK4, BCO1, DPRX, PDZK1, OAT, GSKIP, VGLL4, CDK19, TGDS, IFITM1, BTG1, IRF9, UPK1A, NGLY1, CSRNP2, EBI3, CCL5, WSB1, TMEM183BP,
UTP14C, GAST, TSPAN17, SCYL2, NEK6, TMEM94, AHSG, YARS1, SLC31A1, F2RL1, CFD, IFIH1, IFITM3, PRODH, SNX30, PLAC8, UCA1, SFN, SLC30A1, PLIN2, ORMDL1, ATP6V1D, ISG15, ALKBH5, CIB1,
ACY1, S100A14, LGI4, ZFP36, CDK2, RRAS, HMGXB3, RNF114, PPP1R2, CORO1C, RNVU1-7, LOX, H1-2, OAZ1, CLIC1, GPRC5A, HEBP1, ZNF524, PMM1, MTMR11, CD68, GALNT12, FMO5, VPS37B, REEP6,
NQO1, OGA, SLC8A2, SLC2A1, LGALS14, ITPKA, PDXK, RPS2, METTL14, RPL35A, TUSC2, SUB1, GNPDA1, HKDC1, CYP1A1, C3orf52, TMEM45B, DENND10, TMT1B, CLDN3, HULC, SCNN1A, CIAO2A, TAP1, GPAT3,
ACKR3, GBE1, F10, GLDN, ISG20, BIRC7, CYP4F22, HMGN4, SLC35A5, TNFRSF11B, CLDN4, CAPN5, RNF24, SIRT1, CDCA2, HNRNPUL2, EGR1, GLRX, MYL3, METTL27, HLA-E, NPW, SDHAF2, PANX2, FOS,
PLEKHA6, INHA, DUSP5, SLC26A3, HDGF, KNG1, LMNA, TPRG1L, CNOT6, ANG, ABRACL
